Organism: Homo sapiens
Source: CM4AI KOLF21J CRISPRi Gene Perturbation Atlas, Harmonizome

Up-regulated genes (252):
ABCA12, ACADL, ADAMDEC1, AGPS, AGR2, AKAP13, ANKK1, AP4S1, ARL14EPL, ASCL3, ATP1B2, ATP5MJ, ATP7A, BCL2, BSX, BTNL3, C16orf78, C19orf25, C20orf144, C22orf31, C2CD4A, CA5A, CABP5, CALHM5, CAPSL,
CBFA2T2, CBR4, CCDC146, CCDC192, CCT6A, CD8A, CFAP299, CFAP99, CFD, CFHR3, CHCT1, CHI3L1, CNTN6, CNTNAP3C, CRLF3, CSF1, CTXN3, CXorf58, CYP3A43, DAW1, DDX27, DDX55, DHX9, DLX2, DNAJC22,
DNAJC5B, DNASE1L3, DYTN, ELP2, EPCIP, EVI5L, FAM161B, FAM90A1, FBXW5, FCER1G, FER1L6, FGFBP2, FGR, FOXE3, FOXJ1, GAB3, GALNT9, GC, GCNT3, GCNT7, GFRAL, GIPC3, GJB3, GMPS, GNAI1,
GNRHR, GPR12, GPR179, GPR4, GPRC5D, GPX2, GRAPL, GRIN2C, GSK3A, GSTT4, GTF2A1, HAMP, HBG2, HECA, HES3, HHEX, HLF, HPCAL4, HSD17B13, HSPB7, HTR3C, HYAL4, HYLS1, IGFBP7, IL12RB1,
ILF3, INO80B, IQCC, IRX5, ITGB1, ITIH6, KCNA2, KCNE2, KCNJ8, KLF2, LAMB3, LAMC1, LMX1A, LOC107986837, LOXL4, LRIT3, LRRC32, LRRC52, LTBP2, LY86, MAGIX, MAP3K7CL, MARCHF8, MBD3L1, MFNG,
MGAT4B, MOGS, MRPL4, MRPS27, MRRF, MS4A5, MYH6, MYL10, MYOCD, NAT16, NIM1K, NLRP14, NLRP7, NONO, NPIPB9, NPM3, NR0B1, NSMCE3, NSUN4, NUDT3, NXPH3, NYAP2, OASL, ODAPH, OLR1,
OR10G4, OTP, PAX5, PAX7, PDXK, PFKP, PHACTR3, PHF24, PHKG2, PHOX2A, PLCD4, PLK5, PNMA5, PNMA6A, POR, PPP1R9B, PRCC, PROZ, PRR4, PRSS21, PTPRH, PUSL1, R3HDML, RANBP10, RAVER1,
RGSL1, RIPPLY2, RNASE10, RNF112, ROBO3, RP2, RPL22, RPL38, RPRD1B, RTN3, RTN4, SCART1, SCG5, SCNN1D, SDK2, SERPIND1, SGMS1, SGPP2, SIGLEC15, SIX2, SLC22A11, SLC22A8, SLC25A4, SLC28A2, SLC30A1,
SLC38A11, SLC6A1, SLC7A9, SLX9, SMIM26, SMIM8, SMIM9, SPACA3, SPINK13, SPINK4, SPINK9, SPRR1B, SSTR1, STMND1, STOML2, SULT2A1, SYNGR4, TAF1L, TAF7L, TAF9, TBC1D26, TCAF2, TDRD9, TEKT1, TFAP2E,
THRSP, TMC3, TMEM101, TMEM176B, TMEM185B, TMPO, TMUB2, TNFSF18, TNNC1, TREH, TRHR, TSKS, TXNDC9, UBQLNL, UFC1, UGT1A9, UMOD, VWA3B, WBP2NL, WNT7B, ZC3H11C, ZFP28, ZNF428, ZNF441, ZNF775,
ZNF808, ZSWIM2

Silenced gene: TWIST1
